Organism: Homo sapiens
Source: Enrichr library LINCS L1000 Chem Pert Consensus Sigs
Set type: genes differentially expressed after treatment with a drug or compound
Resource: https://maayanlab.cloud/sigcom-lincs/#/Download

Up-regulated or higher (247):
ODC1 ANXA3 RAB11FIP1 KLF6 ARG1 F2RL1 MMP9 S100A2 KRT6A DLC1 DSTN KPNA2 LYZ FERMT2 PRPF18 TUBB4B MYC WDR47 CDC25A NOLC1 CAMP NSFL1C CA2 S100A9 SFRP1
RAB38 STEAP1 A2M MSMB ECD EPCAM AKAP12 RGS5 CPB1 ELANE ALDH1A1 RHOA HES1 SGCB RBM25 CTSG TACSTD2 FN1 TIGAR KRT17 CFAP20 ARHGAP29 CLP1 ENC1 CHORDC1
THAP12 CRY1 ATP6V0B NUP58 CD36 CXCL14 TUBA1A CD48 EIF4G1 BAG4 SNRK SNRPB ARPP19 YRDC PAK1IP1 ID2 AMD1 NOP56 B3GNT2 APOA2 PLEKHF2 BCAP31 CDC42 FBXO11 PPM1B
RBM7 MT1E CSTA MMP8 BICD2 PSMA7 GSPT1 DCT APLP2 IFI27 SELENOP SOX17 LTF IGLL1 G0S2 BNIP2 ANXA1 RNF138 IL6ST EED GAL ADAMTS1 GPX3 PELI1 JPT1
EGR3 WTAP IKZF5 SMS S100A8 POLR1C MPO PTGER4 CMTM6 SGK1 HIGD1A RNF11 ELOC MAGEA6 KRT6B KRT15 ETS2 MAGEA12 SFPQ UBE2NL KRT19 ZNF207 EREG OAT STXBP6
NRAS CDH1 IER3 AOC3 THBS1 GRB14 PRAME CYTL1 ETF1 FAM171A1 KLF10 SLIT2 EGR1 AGPS RGCC SLPI JAG1 MS4A3 PLP1 FABP5 CCL19 DLAT CD59 BTG3 DIDO1
SDC2 HLX TUBB MAGEA3 SLC2A3 LAMP5 EMP1 DDX21 GTF3C4 DPT PGLYRP1 PFN2 DEFA4 TYRP1 CYP4B1 C7 BCLAF1 PRNP GPC3 DKC1 FABP4 FLRT3 TM4SF1 CST3 GATA2
ANKHD1 FASTKD5 CHERP CAMK2N1 DNM1L RAD23B KRT23 IVNS1ABP YTHDF2 TSPAN13 STK17A COCH AEBP1 GUCY1A1 PRG2 SPON1 PSMD12 CPM SFN CEACAM8 PITRM1 MITF TMPO PI3 GRPEL1
AREG BUD23 ENPP2 DUSP6 AKIRIN1 PNO1 PERP GTPBP4 TUBB2A SPARCL1 SPRR1B CXADR ARHGDIB RNF139 SINHCAF PPFIBP1 EIF1AX MRPL42 NIP7 ATF3 DLD LCN2 S100A10 CXCL8 PRKAR2B
CCN3 HEY1 DNAJA1 MCL1 GGH JUN ATP1B3 KRT5 USP7 STOM KRT14 SERPINA1 ZMYM5 OLFM4 PCNA MYH10 RAB1A PTS ELOA CALML3 HLA-B CCDC86

Down-regulated or lower (245):
ABCA1, ABCC3, ABHD4, ACOX2, ADAM12, ADGRG2, AGAP1, AGR2, AMDHD2, AMIGO2, ANKRA2, ANKRD10, AOPEP, AP5M1, APPBP2, ARFIP2, ARSA, ASPM, ASS1, ATP2A3, ATP5MC2, AURKB, AVL9, BASP1, BAX,
BCL2L13, BET1, BEX3, BLNK, BRCA1, C2CD5, CACNA1A, CALCOCO1, CBLB, CBS, CBX5, CCDC90B, CCNG2, CD300A, CDC25B, CDH11, CDH17, CDK14, CDK19, CDK5RAP3, CEBPB, CEMIP, CEP55, CHAC1, CHD9,
CHRM3, CLGN, COA3, COL5A1, COL9A2, CP, CRK, CST1, CX3CR1, CXCL12, CYP1B1, DAP, DDB2, DDIT3, DGKD, DMBT1, DNAJB2, DNASE2, DOK5, DRAM1, EIF1AY, EIF3G, ENPP1, EVI2A, FAHD2A,
FAM86B1, FBXW2, FBXW4, FOXN3, FTH1, FUT8, FXR1, FZD2, GALNT12, GALNT7, GAS1, GATM, GGPS1, GOLGA5, GOLPH3L, GOSR1, GPSM2, GSDMB, GSTZ1, HDAC6, HMOX1, HNMT, HSPA13, HSPA6, IFI44L,
IGFBP5, INTS6, IRS1, IRS2, JADE2, KCNN4, KDM5D, KIF14, KLHDC2, KRCC1, KYNU, LACTB2, LBH, LETMD1, LONP2, MB, MED13, MGAT2, MGLL, MPV17, MRPL57, MRPS16, MSRB1, MYL6B, NBPF10,
NDUFAF3, NFX1, NIPSNAP1, NIT1, NMRK1, NMT1, NPC1, NR3C1, NRCAM, NT5E, NUPR1, OAS1, OBSL1, OGG1, OGT, OLFML2B, OPN3, ORAI3, OSBPL3, OXA1L, OXLD1, PAN2, PAPSS2, PBX1, PCK2,
PDE4DIP, PGLS, PHF20, PMS1, PNMA2, PNOC, POLD4, PPFIBP2, PPP1R10, PPP2R5C, PREB, PRKCSH, PSRC1, PTGES, PTPN4, PURA, RAB13, RAB29, RABAC1, RALBP1, RAMP1, RBM47, RETREG2, RFX5, RNMT,
RPS27L, RXYLT1, S100PBP, SCAND1, SCD, SCLY, SEL1L3, SENP6, SETDB1, SLC24A3, SLC2A10, SLC2A5, SLC35A2, SLC35E2B, SLC38A1, SLC38A10, SLC7A1, SLC7A7, SLC7A8, SLF2, SPATA20, SPG11, SQSTM1, SRD5A1, STX16,
SULF1, SULT1C2, SUV39H1, SYNJ2, SYNRG, SYT17, TAF10, TBC1D31, TBL1X, TCFL5, TECPR2, TIMM9, TM4SF4, TMCC1, TMEM260, TNFRSF1A, TNKS, TOX3, TPCN1, TPST2, TRAPPC3, TRIP6, TRMT1L, TRPS1, TSC1,
TSPAN8, TST, TUG1, TUT7, UCP2, UPF3A, USO1, UXT, VPS13B, WBP2, WDR13, WDR45, XBP1, XYLT1, ZHX2, ZIC1, ZKSCAN1, ZNF302, ZNF638, ZNF688

Set: BMS-345541
